LJP007 PC3 24H-mitoxantrone-10
Homo sapiens, Enrichr library LINCS L1000 Chem Pert

Set type: genes differentially expressed after treatment with a drug or compound
Resource: https://clue.io/

Up-regulated or higher (115):
- ADD3 (adducin 3)
- AIDA (axin interactor, dorsalization associated)
- AQP1 (aquaporin 1 (Colton blood group))
- ATP2B1 (ATPase plasma membrane Ca2+ transporting 1)
- BBOF1 (basal body orientation factor 1)
- BCL7B (BAF chromatin remodeling complex subunit BCL7B)
- BLNK (B cell linker)
- CADM1 (cell adhesion molecule 1)
- CAV2 (caveolin 2)
- CCN2 (cellular communication network factor 2)
- CD46 (CD46 molecule)
- CD9 (CD9 molecule)
- CDS1 (CDP-diacylglycerol synthase 1)
- CITED2 (Cbp/p300 interacting transactivator with ED-rich tail 2)
- CKB (creatine kinase B)
- CLU (clusterin)
- COL10A1 (collagen type X alpha 1 chain)
- COL11A1 (collagen type XI alpha 1 chain)
- COL4A3 (collagen type IV alpha 3 chain)
- CPB1 (carboxypeptidase B1)
- CPVL (carboxypeptidase vitellogenic like)
- CREBL2 (cAMP responsive element binding protein like 2)
- CTSO (cathepsin O)
- CXCL10 (C-X-C motif chemokine ligand 10)
- CXCL13 (C-X-C motif chemokine ligand 13)
- CXCL2 (C-X-C motif chemokine ligand 2)
- CYBRD1 (cytochrome b reductase 1)
- CYP4B1 (cytochrome P450 family 4 subfamily B member 1)
- DCTD (dCMP deaminase)
- DNAJC10 (DnaJ heat shock protein family (Hsp40) member C10)
- DNAJC12 (DnaJ heat shock protein family (Hsp40) member C12)
- DNTT (DNA nucleotidylexotransferase)
- DRC9 (dynein regulatory complex subunit 9)
- DUSP1 (dual specificity phosphatase 1)
- ELF3 (E74 like ETS transcription factor 3)
- ENPP2 (ectonucleotide pyrophosphatase/phosphodiesterase 2)
- EPCAM (epithelial cell adhesion molecule)
- EPHX1 (epoxide hydrolase 1)
- EXPH5 (exophilin 5)
- FBN1 (fibrillin 1)
- FGFR3 (fibroblast growth factor receptor 3)
- FHL1 (four and a half LIM domains 1)
- FN1 (fibronectin 1)
- GADD45B (growth arrest and DNA damage inducible beta)
- GAS6 (growth arrest specific 6)
- GBP1 (guanylate binding protein 1)
- GPNMB (glycoprotein nmb)
- GPX3 (glutathione peroxidase 3)
- HSP90B1 (heat shock protein 90 beta family member 1)
- IFT57 (intraflagellar transport 57)
- IGFBP3 (insulin like growth factor binding protein 3)
- IL6ST (interleukin 6 cytokine family signal transducer)
- JUN (Jun proto-oncogene, AP-1 transcription factor subunit)
- JUND (JunD proto-oncogene, AP-1 transcription factor subunit)
- KAZN (kazrin, periplakin interacting protein)
- LAMC1 (laminin subunit gamma 1)
- LMCD1 (LIM and cysteine rich domains 1)
- MAGEA3 (MAGE family member A3)
- MAGEA6 (MAGE family member A6)
- MAN1A1 (mannosidase alpha class 1A member 1)
- MCUR1 (mitochondrial calcium uniporter regulator 1)
- MDFIC (MyoD family inhibitor domain containing)
- MFAP5 (microfibril associated protein 5)
- MICALL1 (MICAL like 1)
- MT1E (metallothionein 1E)
- MT1F (metallothionein 1F)
- NAT1 (N-acetyltransferase 1)
- NDUFB2 (NADH:ubiquinone oxidoreductase subunit B2)
- NEBL (nebulette)
- NLRP2 (NLR family pyrin domain containing 2)
- NME5 (NME/NM23 family member 5)
- NTS (neurotensin)
- OSBPL8 (oxysterol binding protein like 8)
- OVGP1 (oviductal glycoprotein 1)
- P4HTM (prolyl 4-hydroxylase, transmembrane)
- PALLD (palladin, cytoskeletal associated protein)
- PAPSS1 (3'-phosphoadenosine 5'-phosphosulfate synthase 1)
- PBX3 (PBX homeobox 3)
- PLVAP (plasmalemma vesicle associated protein)
- PPFIBP1 (PPFIB scaffold protein 1)
- PRKAR2B (protein kinase cAMP-dependent type II regulatory subunit beta)
- RAB11FIP2 (RAB11 family interacting protein 2)
- RETREG1 (reticulophagy regulator 1)
- RPS4Y1 (ribosomal protein S4 Y-linked 1)
- RRAGD (Ras related GTP binding D)
- RSAD2 (radical S-adenosyl methionine domain containing 2)
- SCARB2 (scavenger receptor class B member 2)
- SCGB1A1 (secretoglobin family 1A member 1)
- SCNN1A (sodium channel epithelial 1 subunit alpha)
- SDC2 (syndecan 2)
- SEL1L3 (SEL1L family member 3)
- SELENOP (selenoprotein P)
- SEMA3C (semaphorin 3C)
- SEPTIN2 (septin 2)
- SERPINA1 (serpin family A member 1)
- SERPINA5 (serpin family A member 5)
- SERPINE1 (serpin family E member 1)
- SERPING1 (serpin family G member 1)
- SIK1 (salt inducible kinase 1)
- SLC39A8 (solute carrier family 39 member 8)
- SLIT3 (slit guidance ligand 3)
- STAT1 (signal transducer and activator of transcription 1)
- STC1 (stanniocalcin 1)
- SULF1 (sulfatase 1)
- TCF4 (transcription factor 4)
- THY1 (Thy-1 cell surface antigen)
- TKTL1 (transketolase like 1)
- TMEM14B (transmembrane protein 14B)
- TMT1A (thiol methyltransferase 1A)
- TRAM1 (translocation associated membrane protein 1)
- TSPAN13 (tetraspanin 13)
- TXN (thioredoxin)
- TXNIP (thioredoxin interacting protein)
- VTCN1 (V-set domain containing T cell activation inhibitor 1)
- ZNF331 (zinc finger protein 331)

Down-regulated or lower (97):
- CDC42EP4 (CDC42 effector protein 4)
- IGL (immunoglobulin lambda locus)
- CD55 (CD55 molecule (Cromer blood group))
- KIF14 (kinesin family member 14)
- FOSL1 (FOS like 1, AP-1 transcription factor subunit)
- CEACAM5 (CEA cell adhesion molecule 5)
- SFN (stratifin)
- TLE1 (TLE family member 1, transcriptional corepressor)
- CANT1 (calcium activated nucleotidase 1)
- PI3 (peptidase inhibitor 3)
- RNMT (RNA guanine-7 methyltransferase)
- TM4SF1 (transmembrane 4 L six family member 1)
- PTPRE (protein tyrosine phosphatase receptor type E)
- ABCF3 (ATP binding cassette subfamily F member 3)
- HNRNPH1 (heterogeneous nuclear ribonucleoprotein H1)
- CHORDC1 (cysteine and histidine rich domain containing 1)
- SOX11 (SRY-box transcription factor 11)
- KLK11 (kallikrein related peptidase 11)
- MED6 (mediator complex subunit 6)
- BASP1 (brain abundant membrane attached signal protein 1)
- RREB1 (ras responsive element binding protein 1)
- TACSTD2 (tumor associated calcium signal transducer 2)
- WEE1 (WEE1 G2 checkpoint kinase)
- NET1 (neuroepithelial cell transforming 1)
- TIMM9 (translocase of inner mitochondrial membrane 9)
- CCNB2 (cyclin B2)
- GPATCH8 (G-patch domain containing 8)
- TIPARP (TCDD inducible poly(ADP-ribose) polymerase)
- KIF20A (kinesin family member 20A)
- HEY1 (hes related family bHLH transcription factor with YRPW motif 1)
- SPRR1A (small proline rich protein 1A)
- FOXJ3 (forkhead box J3)
- DUSP4 (dual specificity phosphatase 4)
- CX3CR1 (C-X3-C motif chemokine receptor 1)
- SERPINB5 (serpin family B member 5)
- ATP1B1 (ATPase Na+/K+ transporting subunit beta 1)
- NUP62 (nucleoporin 62)
- SOX9 (SRY-box transcription factor 9)
- WDR82 (WD repeat domain 82)
- RAP2B (RAP2B, member of RAS oncogene family)
- BAG3 (BAG cochaperone 3)
- ST3GAL6 (ST3 beta-galactoside alpha-2,3-sialyltransferase 6)
- NOP56 (NOP56 ribonucleoprotein)
- HSPH1 (heat shock protein family H (Hsp110) member 1)
- PHF20 (PHD finger protein 20)
- KLK10 (kallikrein related peptidase 10)
- TXLNA (taxilin alpha)
- EIF5 (eukaryotic translation initiation factor 5)
- CDC25B (cell division cycle 25B)
- ZFP36L1 (ZFP36 like 1 zinc finger CCCH-type)
- KIF23 (kinesin family member 23)
- JMJD6 (jumonji domain containing 6, arginine demethylase and lysine hydroxylase)
- MAPK6 (mitogen-activated protein kinase 6)
- LMNB1 (lamin B1)
- RRM2 (ribonucleotide reductase regulatory subunit M2)
- ITPKB (inositol-trisphosphate 3-kinase B)
- USP3 (ubiquitin specific peptidase 3)
- MARCKS (myristoylated alanine rich protein kinase C substrate)
- SLC16A3 (solute carrier family 16 member 3)
- DNAJB1 (DnaJ heat shock protein family (Hsp40) member B1)
- KRT15 (keratin 15)
- PRP4K (pre-mRNA processing factor kinase PRP4K)
- SLPI (secretory leukocyte peptidase inhibitor)
- CDCA4 (cell division cycle associated 4)
- STIP1 (stress induced phosphoprotein 1)
- HSPA8 (heat shock protein family A (Hsp70) member 8)
- SUV39H1 (SUV39H1 histone lysine methyltransferase)
- VAPB (VAMP associated protein B and C)
- HSPA6 (heat shock protein family A (Hsp70) member 6)
- TUBB2A (tubulin beta 2A class IIa)
- CCNA2 (cyclin A2)
- S100A9 (S100 calcium binding protein A9)
- DUSP6 (dual specificity phosphatase 6)
- USP22 (ubiquitin specific peptidase 22)
- KLK12 (kallikrein related peptidase 12)
- HOPX (HOP homeobox)
- ADO (2-aminoethanethiol dioxygenase)
- NIBAN1 (niban apoptosis regulator 1)
- AHNAK2 (AHNAK nucleoprotein 2)
- DNAJA1 (DnaJ heat shock protein family (Hsp40) member A1)
- PHLDA1 (pleckstrin homology like domain family A member 1)
- LDLR (low density lipoprotein receptor)
- PHLDA2 (pleckstrin homology like domain family A member 2)
- SPRR1B (small proline rich protein 1B)
- RGS2 (regulator of G protein signaling 2)
- MAVS (mitochondrial antiviral signaling protein)
- PLK1 (polo like kinase 1)
- ACBD3 (acyl-CoA binding domain containing 3)
- KRT14 (keratin 14)
- PUF60 (poly(U) binding splicing factor 60)
- SPRY2 (sprouty RTK signaling antagonist 2)
- DUSP7 (dual specificity phosphatase 7)
- IER3 (immediate early response 3)
- MAFF (MAF bZIP transcription factor F)
- MYC (MYC proto-oncogene, bHLH transcription factor)
- NRN1 (neuritin 1)
- PCLAF (PCNA clamp associated factor)
